CPC005 MCF7 6H-maprotiline hydrochloride-10.0
Homo sapiens, Enrichr library LINCS L1000 Chem Pert

Set type: genes differentially expressed after treatment with a drug or compound
Resource: https://clue.io/

Up-regulated or higher (14):
- AKAP13 (A-kinase anchoring protein 13)
- ARHGAP33 (Rho GTPase activating protein 33)
- BRD3OS (BRD3 opposite strand)
- CLEC7A (C-type lectin domain containing 7A)
- ECD (ecdysoneless cell cycle regulator)
- EIF5A (eukaryotic translation initiation factor 5A)
- ERC2-IT1 (ERC2 intronic transcript 1)
- GPD2 (glycerol-3-phosphate dehydrogenase 2)
- HBB (hemoglobin subunit beta)
- HUS1 (HUS1 checkpoint clamp component)
- KDM4A (lysine demethylase 4A)
- LAP3 (leucine aminopeptidase 3)
- NOTCH1 (notch receptor 1)
- WASHC3 (WASH complex subunit 3)

Down-regulated or lower (16):
ABCA5, AGER, CD8B, CEP85, CIB2, EYA2, GUF1, LYRM1, NALF2, PLEKHH3, ZNF783, ZNHIT2, ZNHIT6, ZSCAN12, ZSCAN16, ZYX
